Spliced Synthetic Internal Experiments GSE77072 1
Homo sapiens, Enrichr library RNAseq Automatic GEO Signatures Human

Study: GSE77072
Set type: genes differentially expressed between conditions of a GEO RNA-seq study

Up-regulated or higher (250):
ABLIM1, AC013264.1, AC013444.1, ACOT1, ACSL5, ADAM19, ADAM23, AFAP1L2, AFF3, AKAP13, AL365273.1, ALOX5AP, AMOT, ANKRD33B, APBB1IP, APOL3, APP, ARHGAP10, ARHGAP26, ARHGAP30, ARHGAP31, ARHGDIB, ARMH3, ATXN1, AUTS2,
BASP1, BCL2, BCL2A1, BCL2L10, BEND4, BHLHE22, BIN2, BLNK, BMF, BMS1P17, BNIP3P4, C12orf42, C12orf75, C1orf115, CABLES1, CAMK1D, CAMP, CASP1, CCR1, CCR6, CD1C, CD22, CD244, CD274, CD44,
CD48, CD53, CD83, CD86, CDKN2A, CH17-212P11.4, CHI3L2, CHRNA6, CKAP4, CLIC6, CMKLR1, CR2, CTD-2207O23.3, CXCL12, CYFIP2, CYTIP, DENND2D, DOCK2, DPP4, DSE, DTX4, DUSP4, ENC1, ENPP2, ENTPD1,
EOMES, EPDR1, EPHB1, ETS1, FAM81A, FCRLA, FHOD3, FNBP1, FOCAD, GCSAM, GIMAP5, GIMAP6, GLDC, GLT1D1, GNG2, GNGT2, GPR15, GPR55, GPX7, GRAMD1B, GRIN2A, GRK5, GSAP, GSDME, HCLS1,
HIVEP2, HLA-B, HLA-DPA1, HLA-DRA, HLA-DRB3, HVCN1, IFI44, IFI44L, IFIT3, IGHG1, IGHG3, IGHG4, IGHJ6, IGHV1-2, IGHV1-46, IGHV3-20, IGHV3-21, IGHV3-23, IGHV3-6, IGKC, IGKV4-1, IGLV1-47, IKZF3, IL1R2, IL24,
INPP5D, INSR, IRF4, IRF8, ITGAL, JAKMIP1, JAML, KCNN3, KIAA1549L, KLF7, KLHL6, LAMC1, LAMP3, LAMP5, LAPTM5, LCP1, LGALS17A, LGMN, LHX2, LILRB1, LIPA, LITAF, LPXN, LRIG3, LY86,
LYPD6B, MAP2K6, MARCKS, MBP, MCOLN2, MEOX1, MOXD1, MS4A1, MX1, MYL12BP2, MYO1E, MYRFL, NCKAP1L, NEDD9, NEK6, NETO1, NLRC3, NOL4, OAS2, OCIAD2, P3H2, PAK1, PALM2AKAP2, PARM1, PAX5,
PBX3, PDK3, PEG10, PGM1, PIEZO2, PIK3AP1, PLA1A, PLAC8, PLEKHG7, PNOC, POU2F2, PPFIBP2, PPP1R16B, PRKCE, PTPN13, RASGRP3, RASSF2, RFTN1, RGMB, RGS1, RIMBP2, RP11-146B14.1, RP11-356M20.1, RP11-366M4.8, RP11-564A8.8,
RP11-686D22.10, RP11-686D22.7, RRAGD, SCIMP, SCRN1, SELL, SEMA4D, SERPINB8, SETBP1, SH3KBP1, SIDT1, SLAMF1, SLAMF6, SLAMF7, SLC1A1, SLC9A7, SMAD1, SORL1, SOX4, SOX9, SP110, SP140, SPATA18, SPTAN1, SQOR,
STARD13, SYNE3, TACSTD2, TAGAP, TBC1D9, TBX21, TBXT, TMSB4X, TNFAIP3, TNFRSF10D, TOX2, TRAC, TRAF3IP3, TRERF1, TRIM22, TRIO, TTC39C, TTC9, UBD, VNN2, WDFY4, WIPF1, ZHX2, ZNF462, ZNF827

Down-regulated or lower (250):
PTPRR, CLTCL1, FAM178B, MAGI1, DIRAS1, MAGEA3, TAL1, CSMD1, NBEAP3, PAGE1, RHAG, EGFL7, B3GALT1, AHSP, CDR2L, GALNT5, KRT8, AC244489.1, TCAM1P, MYH10, RP11-274M17.1, GAB3, RP11-321E2.2, MAGEB2, CTAG2,
SOD1P3, MAGEA12, MAGEA1, AQP10, FAT1, MPDZ, ZNF280A, KRT19, ABCB10P3, CA8, SPTA1, CXCL3, MAGEA9B, GNAQ, KCTD15, GAGE12G, SLC25A24P1, OR7E12P, ZIC2, PPP1R14A, SERPINB6, TBX1, SH2D1B, GALNT12, MIMS2,
BAGE2, MAGEA6, HBA2, GAGE13, GAGE2E, XAGE1A, RP11-347H15.5, TUBA3C, PKLR, USP2, DIRAS3, AC104131.1, TMEM247, UBXN10, DNMT3B, OSBPL6, NRIP3, MPP1, PGR, WDFY3, SSX1, MECOM, POU3F2, WWC2, OR51M1,
MEIOB, NFE2, RPL23AP87, BEX4, PAGE5, SAGE1, IGF2BP1, COL6A5, RP11-288C17.1, IQSEC2, PMP22, OR4F8P, RNASEH1P1, DUXAP8, LRCH2, CDC42EP1, DHRS3, HBG1, SPMAP2L, RIPOR3, PRAME, AC011330.5, ADD2, CMTM4, MICAL2,
PCSK9, RHOBTB1, POTEE, MMP15, XAGE1B, FMR1NB, LPL, LINGO1, HBE1, NMU, CTSL, MAGEB1, SMOC2, MAGEA2, FAR2P4, GAGE2A, LAPTM4B, ST6GALNAC1, DSCR4, ADAMTS3, RPL23AP45, UBBP4, DNAAF3, GTSF1, GAGE1,
HBZ, SLC9A3P2, CASS4, TJP1, BAHCC1, SEPTIN5, OR2W3, STX3, RP11-30H9.1, SSX4B, CPED1, PES1P1, ROR2, RP11-341D18.2, DUSP9, LHX6, LILRP1, NES, C19orf81, DES, SH3BGRL2, APLNR, TBC1D3, CCDC144NL, GAGE12F,
PRRT1, GYPB, ADGRV1, HBG2, MDK, TUFMP1, SLC40A1, CFH, HBBP1, AMOTL1, MAGEC2, ALDH1A2, TBX18, KIFC3, VENTXP3, DUSP13B, GAL, PHF2P2, FOXL2, GATA2, SLC27A6, FLNC, NEBL, MAGEC1, GYPA,
SSX6P, LIN28B, CFHR4, HMGN1P18, CCL26, PRKAR2B, CSAG1, CAVIN2, SELENBP1, PROSER2, FAM89A, RYR1, DMTN, CT45A2, RHOXF2, RP11-432M8.5, NTRK1, HIC2, HBA1, ETV1, ANGPT1, AKR1C1, HOXC8, SSX4, WT1,
ANKS6, KCNH2, RAVER2, HRC, EPHB4, NCAM2, RAB3IL1, CT45A10, RP11-215A19.2, SYCP2L, RNF217, CDC42BPA, PCSK5, TNNI3, AL589743.1, CR1L, NCR3LG1, IGF2BP2, MTSS2, GRB10, B4GALNT1, APOC1, IGHVII-44-2, SLC25A24P2, NYNRIN,
ANK1, NHERF2, MAP1A, B4GALNT4, ONECUT2, CBS, PWP2, PROS1, HEMGN, NBPF4, HSPB3, RFPL4B, CELSR2, CT45A9, DCAF4L2, HAND2, CTDSPL, ABCB10P4, ALDH1A1, CT45A8, CT47A12, PNMT, RAI14, PIM1, TSPAN13
